Organism: Rattus norvegicus
Source: Enrichr library DrugMatrix
Set type: genes differentially expressed in rat or human cells and tissues after a compound
Resource: https://ntp.niehs.nih.gov/drugmatrix/

Up-regulated or higher (277):
Cyb5b Cyp3a23-3a1 Enc1 Tfrc Serp1 Spcs3 Tmem150a Tprg1l Ebp Hspa5 Rps15 Rmnd5a Smim14 Fem1b Zfp189 Fetub Hoga1 Acss2 Hmgcr Ubqln1 Fmo3 Sqor Gars1 Psph Serpina3n
Pgk1 Pnpla2 Acox2 Cp Enpp3 Kdelr2 Dlc1 Apoa2 Os9 Manf Gipc2 Mat1a Iars1 Ahcy Acsl4 Farsb Eci3 Cryab Cidea Hadhb Mgmt Ccn2 Myo1b Tmed7 Slc38a2
Wbp1l Taldo1 Ctsl Asns Snw1 Plin3 Idi1 Acly Ccdc47 Tgm2 Rpl32 LOC120102456 Cyp2c22 Ccng1 Grhpr Exoc1 Fgb Slc37a4 Akr1d1 Rpl10 Depp1 Rdh16 Fdft1 Atp6v0b Slc6a13
Use1 Apoa1 Slc38a4 Secisbp2l Nedd4l Lamtor3 Ube2g2 Dnase2b Uox Stat2 Cyp2c6 Klf9 Mtss1 Cdc42ep4 HIAT1 Cpd Cdc50a Mal2 Pfkfb1 Herpud1 Jade1 Gda Ppp3r1 Srm Cyp51 Dapk1
Fgfr2 Fkbp5 Nrbp2 Arl8b Polg2 Dgat2 Bnip3l Tmem254 Timm10 Slc25a33 Ipo7 Akr1c14 Pecr Abhd2 Zfp598 Apoa5 Pcca A2m Agt Smad5 Cyp1a1 Acadvl Ptpn11 Tsku HSD3B
Mvk Rps6 Adh1c Acaa2 Pex11a Stat3 Tmem256 Tmem9b Aldh3a2 Pcsk6 C5l1 Vim Rnf8 Atp6v1h Cyp1a2 Klf15 Psma6 Ica1 Ppcs Selenoi Cmbl Gnmt Tars1 Cblb Cisd1
Msmo1 Snx5 Psat1 Abcc2 Sc5d Tmem38b Nop58 C3 Eif2s2 Ece1 Rab11fip5 Cebpd Cyb5a Ugt2b15 Lars1 Ldha Rnf181 RGD1565157 Il6r Hmga2 Rpl10a Siae Sorbs1 Ndufb8 Aldoc
Sqle Gck Zfp541 Atp5mc1 Retreg1 Tat C1qbp Cfi Sdf2l1 Cth Tmem147 Lamtor1 Dhdds Nherf1 Gnpat Rpl21 Hmgcs1 Slc3a2 Cacul1 Nudt4 Comt Atp5po Upb1 Gdf15 Adamtsl4
Pmvk Cdo1 Lcn2 Sars1 Zfp36l2 Sult1a1 F5 Pabir1 Stk10 Echs1 Cyp2f4 Churc1 Atp6ap2 Csad Lss Cpeb4 Orm1 Abcb11 Cnn3 Eif3h Sar1b Pkdcc Optn Naxd Stt3b
Rcl1 Ybx3 Sesn1 Mvd Bsg Ibsp Defb1 Pon2 Btg2 Ube2b Vegfa Nsdhl Yars1 Marchf6 Bckdhb Slc4a4 Pitpnb Esd Lurap1l Eif5 Clpx Amfr Fam111a Egln3 B3galnt1
Nupr1 Pnp Dpp4 Adm Ftcd Ivns1abp Canx Ndufa5 Fmo5 Gjb1 Nek7 Hrg Pah Rpl12 Hacl1 Tst C9h2orf69 Sdf4 Zeb1 Emc3 Rnf103 Mtch2 Fth1 Ergic1 Tacr1
Rps20

Down-regulated or lower (323):
Arap1, Nipsnap3a, Arhgap8, Tagln, Usp5, Rhoc, Nedd4, Sumo3, Slc22a1, Tpd52l2, Pttg1ip, Ilk, Dus1l, Mtarc2, Cdv3l1, Tjp2, Ube2r2, Myadm, Cxcl10, Ephx1, C2, Map2k1, Itm2c, Pdlim5, Cd14,
Pdrg1, Fam162a, Bcap31, Apoe, Havcr1, Tram1, Srrm2, Psma2, Psmb9, Vps9d1, Cd63, Hp, Ywhah, Mpc1, Gstt3, Selenop, Kansl2, Timm13, Glod5, RGD1561181, Cd1d1, Skap2, Ptgr1, Tes, Adi1,
Irf1, Cxcl1, Plat, Tspan31, Tbca, Kmt5a, Cavin3, Clu, Gpat4, Psmb3, Ccl2, Id3, Agrn, Rps17, Myh9, Rnf128, Nedd8, Grn, Eef2, Prdx2, Dnajc3, Trim28, Sod1, Pgrmc1, Pck1,
Nme3, Hspa8, Pgam1, Acta1, Stmn1, Phlda3, Psma1, Kcna2, Rps19, Sf3b2, Cideb, Cd276, Rnls, RT1-Da, Plcg1, Rab11a, Csrp1, Sms, Dynll2, Snrpel1, Stmp1, Rbbp7, Golga7, Cnp, Alad,
Kpna3, Tln1, Gadd45gip1, Dot1l, Armc10, Nqo1, Sod2, Ldhal1, Arl6ip5, Calm3, Rps8, Khk, Spp2, Mgat4b, Rnh1, Lypla2, Psma4, Dync1i2, Psmc2, Rpl6, Sox4, G0s2, Rnf130, Cxcl9, Npm1,
Pkp2, Creg1, Dnpep, Tmem43, Jtb, Pdia3, Timm8a1, Nlgn2, Atp1b1, Cfl1, Snx3, Adprs, LOC120101643, Ubl3, Ca3, Tsc22d4, Sdcbp, Cpne3, Avpr1a, Dio3, Cyp26b1, Selenbp1, Bmp1, UGT1A6, Sparc,
Ddx24, Rhog, Serpinb9, Dynll1, Irf7, Tmem176a, Nap1l4, Alb, Pyroxd2, Rbp1, Psme2, Sft2d2, Eif3a, Bag3, Tubb4b, Tuba1b, Hprt1, Col18a1, Slc31a2, Rps10, Zwint, Pdia5, Flna, Klf6, Serpina10,
Gclc, Fbxo7, Furin, Mrpl28, Gadd45a, Pnrc1, Gypc, Gclm, Cdh1, Aopep, LOC100125365, C4bpb, Tgif1, Acta2, Tspan3, Sult1e1, Tpt1, Cnppd1, Ran, Rarres2, Tm4sf4, Raly, Cnn2, Osgin1, Prdx1,
Lamp1, St3gal6, Zfp219, Bzw1, Ppdpf, Mrfap1, Tsc22d1, Akt1, Tagln2, Mrpl42, Rbis, Ube2z, Lsr, Rras, Cxcl16, Zfp36l1, Trak2, Urah, Usp18, Rpl39, Slc12a7, Gstm1, Cdc42, Marcksl1, Fkbp1a,
Ugp2, Tmem205, Cr1l, Timcc, Tnfrsf12a, Atosb, Tnfaip1, Tceal8, Polr1h, Ugdh, Apoc1, Slc25a3, Dusp3, Tceal9, Trex1, Nfe2l2, Hcfc1r1, Mif, Sft2d1, Reln, Swi5, Dram2, Psme1, Cxcl11, Hmox1,
Cd74, Plpp2, Lgals3, Sh3bgr, Serpina3c, Ebpl, Adora3, Prr13, Rpsa, Tubb5, Pacc1, Akr1a1, Slc40a1, Actl6a, Nrep, Npc2, Slc39a4, Mtpn, Acadl, Wdr1, Psmb10, Dpagt1, LOC100910973, C9, Tsen34,
Cxxc5, Carhsp1, Asgr1, Sptbn1, Znrf1, Ninj1, Gbe1, Psmb7, Etf1, Arl6, Fhl2, Ttyh3, Slc48a1, Tcp1, Pmpca, Cstb, Manba, Babam2, Dcakd, Ppp2cb, Trim27, Pcbp1, Rps3a, Ube2l6, Hsd3b7,
Gpx3, Glul, Tpm4, Anpep, Vps72, Adss2, Vtn, Hnrnpm, Calm2, Rnaset2, Sypl1, Anxa5, Fez2, Sec11a, Tmem223, Mrpl16, Gstp1, Anapc2, Fam32a, Slc22a18, Akr7a3, S100a16, Txndc15

Gene set: Dexamethasone-456 uM in DMSO-Rat-Primary rat hepatocytes-0.67d
